Organism: Homo sapiens
Source: Enrichr library LINCS L1000 Chem Pert
Set type: genes differentially expressed after treatment with a drug or compound
Resource: https://clue.io/

Up-regulated or higher (29):
- ARHGEF18 (Rho/Rac guanine nucleotide exchange factor 18)
- AKIRIN2-AS1
- PPP1CA (protein phosphatase 1 catalytic subunit alpha)
- ACSL5 (acyl-CoA synthetase long chain family member 5)
- CHRDL1 (chordin like 1)
- CR2 (complement C3d receptor 2)
- COPS8 (COP9 signalosome subunit 8)
- BATF (basic leucine zipper ATF-like transcription factor)
- GULP1 (GULP PTB domain containing engulfment adaptor 1)
- CSH1 (chorionic somatomammotropin hormone 1)
- NOTCH1 (notch receptor 1)
- SLC26A1 (solute carrier family 26 member 1)
- NPRL3 (NPR3 like, GATOR1 complex subunit)
- BHLHE40 (basic helix-loop-helix family member e40)
- PODNL1 (podocan like 1)
- LEPR (leptin receptor)
- MYDGF (myeloid derived growth factor)
- GNB5 (G protein subunit beta 5)
- EDA (ectodysplasin A)
- GNL3L (G protein nucleolar 3 like)
- DSG2 (desmoglein 2)
- AKR1A1 (aldo-keto reductase family 1 member A1)
- GTF2H3 (general transcription factor IIH subunit 3)
- ADH5 (alcohol dehydrogenase 5 (class III), chi polypeptide)
- CLTA (clathrin light chain A)
- LAMB4 (laminin subunit beta 4)
- CIZ1 (CDKN1A interacting zinc finger protein 1)
- TM9SF2 (transmembrane 9 superfamily member 2)
- ATP6V0C (ATPase H+ transporting V0 subunit c)

Down-regulated or lower (16):
CDK16, CDKN1A, ZNHIT3, KIAA0319L, ECPAS, DOCK9, CXCL2, FKBP4, WASHC3, ATP6V0A1, TNFRSF11B, ZNF787, IDS, GATA3, GSTM1, GABRR2

Gene set: CPD001 MCF7 6H-perhexiline maleate-10.0
